Organism: Homo sapiens
Source: Harmonizome dataset LINCS L1000 CMAP Signatures of Differentially Expressed Genes for Small Molecules
Set type: small molecule perturbation
Association: gene-small molecule associations by differential expression of gene following small molecule perturbation
Measurement: gene expression by L1000 assay

Increased expression (50):
- UGCG (UDP-glucose ceramide glucosyltransferase)
- MXRA7 (matrix remodeling associated 7)
- TNC (tenascin C)
- TUBA1A (tubulin alpha 1a)
- FKBP1A (FKBP prolyl isomerase 1A)
- ATP2B4 (ATPase plasma membrane Ca2+ transporting 4)
- ATP2B1 (ATPase plasma membrane Ca2+ transporting 1)
- SLC2A3 (solute carrier family 2 member 3)
- AQP1 (aquaporin 1 (Colton blood group))
- TSPAN13 (tetraspanin 13)
- P4HA1 (prolyl 4-hydroxylase subunit alpha 1)
- STOM (stomatin)
- PLA2G2A (phospholipase A2 group IIA)
- PAM (peptidylglycine alpha-amidating monooxygenase)
- DKK3 (dickkopf Wnt signaling pathway inhibitor 3)
- GEM (GTP binding protein overexpressed in skeletal muscle)
- IFI6 (interferon alpha inducible protein 6)
- IKZF1 (IKAROS family zinc finger 1)
- ENO1 (enolase 1)
- SLC4A4 (solute carrier family 4 member 4)
- BCL2A1 (BCL2 related protein A1)
- ATP1B1 (ATPase Na+/K+ transporting subunit beta 1)
- NIBAN1 (niban apoptosis regulator 1)
- SORL1 (sortilin related receptor 1)
- CLU (clusterin)
- SLC15A2 (solute carrier family 15 member 2)
- COL2A1 (collagen type II alpha 1 chain)
- CST3 (cystatin C)
- HAMP (hepcidin antimicrobial peptide)
- JUN (Jun proto-oncogene, AP-1 transcription factor subunit)
- FHL1 (four and a half LIM domains 1)
- IER3 (immediate early response 3)
- FGFR3 (fibroblast growth factor receptor 3)
- COCH (cochlin)
- KCNMA1 (potassium calcium-activated channel subfamily M alpha 1)
- GDPD5 (glycerophosphodiester phosphodiesterase domain containing 5)
- PLTP (phospholipid transfer protein)
- TSPAN8 (tetraspanin 8)
- HSPB8 (heat shock protein family B (small) member 8)
- MOXD1 (monooxygenase DBH like 1)
- GSN (gelsolin)
- TF (transferrin)
- ABCC4 (ATP binding cassette subfamily C member 4 (PEL blood group))
- EZR (ezrin)
- NR3C1 (nuclear receptor subfamily 3 group C member 1)
- PRDX6 (peroxiredoxin 6)
- SFTPA2 (surfactant protein A2)
- FOSB (FosB proto-oncogene, AP-1 transcription factor subunit)
- 1060P11.3
- PCP4 (Purkinje cell protein 4)

Decreased expression (27):
- ARID4B (AT-rich interaction domain 4B)
- BIRC2 (baculoviral IAP repeat containing 2)
- C1orf116 (chromosome 1 open reading frame 116)
- CBR3 (carbonyl reductase 3)
- CCNE2 (cyclin E2)
- CRABP2 (cellular retinoic acid binding protein 2)
- CRISP3 (cysteine rich secretory protein 3)
- DEGS1 (delta 4-desaturase, sphingolipid 1)
- GPRC5A (G protein-coupled receptor class C group 5 member A)
- HERPUD1 (homocysteine inducible ER protein with ubiquitin like domain 1)
- JADE2 (jade family PHD finger 2)
- KLK10 (kallikrein related peptidase 10)
- KLK6 (kallikrein related peptidase 6)
- KYNU (kynureninase)
- MARCKS (myristoylated alanine rich protein kinase C substrate)
- MIS12 (MIS12 kinetochore complex component)
- NELL2 (neural EGFL like 2)
- NVL (nuclear VCP like)
- PLAAT3 (phospholipase A and acyltransferase 3)
- SLC7A11 (solute carrier family 7 member 11)
- SPP1 (secreted phosphoprotein 1)
- SRGN (serglycin)
- TACSTD2 (tumor associated calcium signal transducer 2)
- TFAP2A (transcription factor AP-2 alpha)
- TIMM9 (translocase of inner mitochondrial membrane 9)
- TLR4 (toll like receptor 4)
- XIST (X inactive specific transcript)

Gene list: BRD-K92571446_WZ-3105_BT20_3_h_0.37_um
